Set: Secondary Elastogenesis Tier Alveogenesis GSE126457 1
Species: Mus musculus
Database: Enrichr library RNAseq Automatic GEO Signatures Mouse
Study: GSE126457
Set type: genes differentially expressed between conditions of a GEO RNA-seq study

Up-regulated or higher (248):
4833420G17Rik, 4933427I04Rik, Abca1, Abca7, Abhd14b, Acadl, Acot1, Acss2, Acvr1b, Adamts15, Adamtsl2, Ahcy, Aldh6a1, Anapc16, Angptl4, Angptl7, Arid5a, Arrdc3, Aspg, Asphd2, Atoh8, Atosa, Atraid, Bckdha, Bcl2l1,
Bmf, Bmp2, Bnip3, Bnip3l, Btg1, Btg2, Cacna2d3, Cacng7, Ccrl2, Cdc42ep1, Cdk18, Cdkn1a, Cdkn1c, Cdo1, Cds2, Cebpd, Chd9, Chic2, Chst15, Cish, Cldn1, Cnppd1, Col11a2, Corin, Crebrf,
Crip2, Csmd1, Csrnp1, Cttnbp2nl, Cyb561, Cyp1b1, Cyria, Dbt, Ddi2, Ddit4, Dedd2, Dixdc1, Dpysl2, Dtna, Ece1, Eeig2, Elmo1, Eno1, Enpp2, Enpp5, Epn2, Epop, Errfi1, Ets2, Fam131b,
Fam222a, Fam43a, Fbxl20, Fbxo31, Fbxo32, Fibin, Fkbp5, Fmo2, Foxo3, Frat1, FUT10, Gab2, Gadd45b, Gadd45g, Galnt15, Garre1, Gcnt2, Glul, Gm13889, Gm21451, GM28048, Gm4956, Gm5859, Gpnmb, Gpr146,
Gpr180, Gpx3, Gstm1, Gucy1a1, H1f2, H2-Q4, H2aj, H6pd, Hif3a, Hmgcs2, Hp, Hrct1, Hspb1, Hspb8, Ier2, Ier3, Ier5, Ifitm1, Ifitm3, Ifngr1, Igfbp3, Il6ra, Inpp5k, Insr, Irs2,
Ivd, Jade2, Jmjd6, Junb, Jup, Kcnj8, Kcns3, Klc3, Klf15, Klf6, Klf9, Klhl2, Klhl21, Klhl24, Kyat3, Lars2, Ldaf1, Lgals4, Lifr, Lipe, Lmcd1, Lpin1, Lrrk1, Maf1, Maff,
Map1lc3b, Map3k6, Meis3, Met, Mfge8, Miip, Mob2, Mri1, Ms4a4d, Mt1, Mtfr1, Mxd1, Mxi1, Mylip, Nampt, Ncoa4, Ndrg2, Nfil3, Nfkbib, Nipal3, Myc, Nox4, Npr3, Ntn4, Id3,
Otulinl, Pappa, Pcsk5, Pdk4, Peli2, Penk, Pik3ip1, Pitpnc1, Plac9, Plat, Pnpla2, Ppp1r2, Ppt2, Pptc7, Prag1, Prkca, Pros1, Prxl2c, Ptger3, Pgf, Ptgr3, Ptgs1, Rab6b, Ranbp9, Rasgef1b,
Rbl2, Rgcc, Rgs2, Rhob, Rhou, S1pr3, Sbk3, Scube1, Sdc4, Sesn1, Sfrp1, Shroom3, Slc10a6, Slc2a1, Slc5a3, Smad6, Smoc1, Xdh, Ston1, Susd6, Syf2, Tex15, Tgfbr3, Thbs1, Tmem131l,
Tmem176b, Tmem254, Tnfrsf1b, Tnrc6b, Trib1, Trp53inp1, Tsc22d1, Tsc22d3, Txnip, Usp53, Usp54, Ust, Vmp1, Vps37c, Vsig10, Wnt5a, Xntrpc, Xpc, Ybx3, Zbtb16, Zbtb38, Zfp646, Zfyve1

Down-regulated or lower (250):
Sulf2 Mfap5 Lrrn2 Megf6 Vstm4 Glis2 Adgrd1 Sema5a Tent5c Gm8730 Cnn1 Sned1 Col23a1 Gask1b Adam17 Islr Myom1 Cygb Col18a1 Npnt Igsf10 Fscn1 Slc38a5 Smoc2 Kank4
Hoxa3 Ptch2 Plxdc2 Chrm2 Emid1 Lrrfip1 Fam114a1 Cacna1d Gpc3 Ablim3 Pygm Fmod Dcn Ptprd Abca8a Ripor3 Cav1 Map3k5 Dner Msln Ezr Brinp1 Trabd2b Itga8 Camk4
Ednrb Bcam Matn2 Tmem150c Ndn Fam110a Anxa2 Sparc Sgsm2 Ccn3 Galns Dpysl3 Myl9 Lrrc4b Colec12 Adamtsl5 Tenm3 Aebp1 Enpep Twist2 Dmpk Nbas Maged2 Fam171a1 Frem1
Vcam1 Alad Shisa2 Anln Col1a1 Fgfr3 Dhcr24 Vegfd Slc27a3 Atf5 Spats2l Plekha6 Ehbp1l1 Pi16 Arsi Rps3a3 Flrt2 Iyd Sbspon Slc2a4 Rgs4 Dnm1 S100a11 Serping1 Clec3b
Igsf3 Col15a1 Tspan11 Rap2a BC067074 Alpk1 Lum Cdon C1s1 Sema3d C7 Igfbp7 St8sia2 Cped1 Anpep Ldb2 Parm1 Aldh1a2 Sh3bgrl Asap1 Lpl Synpo2 Nid2 Fbln5 Idh1
Plpp1 Pdlim2 Pgm5 Ccnd2 Kcnh2 Chst3 Cpxm1 Sema6a Col14a1 Wnt5b Fbln2 Galnt17 Postn Akap12 Gpr27 Actc1 Flnc Rbp4 Nacc2 Lbh Cntn4 Nuak1 Actg2 Serpinf1 Sdk1
Rpl34-ps1 Kcnb1 Htra3 Astn2 Fkbp14 Calm3 Col3a1 Scara3 Sh3kbp1 Cxcl12 Armh4 Sh3bp5 Pi15 Frmd6 Gpsm2 Nkd2 Dab2 Gata6 Maf Crtap Lipg Ckap4 Fam20a Cd34 Glo1
Hspb7 Col6a6 Kctd12 Mrc2 Fgf2 Dpt Creb3l1 Vcan Rcn1 Gdf10 Kcp Scrn1 D430019H16Rik Myrf Igfbp4 Arap1 Col1a2 Tgm2 D630003M21Rik Abi3bp Six5 Fzd7 Pde9a Tpm2 Upk3b
Fbln1 S100a16 Gaa Osr1 Grem1 Cavin1 Gask1a Ephb2 Aqp1 Tiam1 Vegfa Col6a2 Irag1 Slc4a3 Piezo1 Ntrk2 Itm2a D430041D05Rik St3gal4 Pycr1 Mfap4 Lif Col7a1 Prrx1 Fzd4
Col4a5 Ogn Pkp4 Anxa1 Ano1 Meox2 Lgi2 Tns3 Gxylt2 Tmem64 Slit2 Cap2 Foxl1 C1ra Cpe Scube2 Jph2 Dock5 Pcolce Gm10182 Olfml3 Septin8 Reps2 Tmem119 Tpm3-rs7
